Rimonabant_SNU-423
Homo sapiens, Harmonizome dataset Tahoe Therapeutics Tahoe 100M Perturbation Atlas

Rimonabant perturbation in SNU-423 cell line (Tahoe Therapeutics)

Set type: drug perturbation
Association: gene-drug perturbation associations by differential expression of gene following drug perturbation
Measurement: gene expression by RNA-seq

Increased expression (100):
FN1, VIM, GLIS3, GAPDH, HDAC9, IGFN1, KYNU, FLNA, HSPA5, FTL, INHBA, IER3, EEF2, HLA-A, HMGA2, EPAS1, LDHA, RNF213, ZBTB38, NR3C1, DUSP10, NHS, COL6A3, INTS6, SFTPA2,
HLA-B, SQSTM1, TMSB10, MARCKS, ATP2B1, ACTG1, ZSWIM6, ZFP36L1, STC1, RND3, ITGA3, CALR, ABL2, FTH1, RPS4X, FLNB, TUBB, ARID5B, AHNAK, ANKS1B, GOPC, BICC1, LOC112694756, PMEPA1, TUT7,
HSP90B1, TPT1, SMAD3, LHFPL2, CPEB4, SH3BP4, NRP1, PTH2R, TNFAIP3, COL5A1, LAMC1, HIVEP2, PALM2AKAP2, SRSF3, TOP1, AHR, LOX, GNAS, NTN4, FAM20C, CITED2, NRN1, RACK1, COL7A1, CTSD,
PPARD, WDR27, IGFBP3, ADM, GNB1, SERPINE1, PPP1R10, TLE4, BPTF, JAG1, ITGA2, SLC30A1, SLC16A3, SRRM2, GMNN, PPP1R15A, MLPH, UBA1, EXT1, OSBPL8, SPARC, ERO1A, GFPT2, AGTPBP1, TRIM55

Decreased expression (100):
TRIO, NAMPT, FRMD4A, PDE10A, ELL2, ITGB1, FNDC3B, ZNF292, STAT1, CADM1, RTN4, MYH9, GBE1, NAV2, MKI67, UBA6, DCBLD2, DST, SBF2, MXI1, MSN, CENPF, NPM1, TOP2A, ANO6,
ERRFI1, SPAG9, EEF1A1, IL1RAPL1, GRIN2A, IFIT3, AKT3, RPS2, TENT5A, ANLN, FRMD5, AFF3, RB1CC1, ESYT2, GOLGA4, SOD2, SDK1, CDK19, MYOF, ARRDC3, NGLY1, FNIP1, VCL, CALM2, PSD3,
COL8A1, MMP12, CKAP5, PTMA, FRMPD4, NAP1L1, PLOD2, CDCP1, JMJD1C, RAI14, P4HA1, ARF4, SLC41A2, GPC6, XRN1, BNIP3, AFF4, KIF4A, LRRFIP1, SMC4, RPS6, LCORL, ALCAM, AGAP1, ASAP1,
MATR3, PRRC2C, DLG1, IQCJ-SCHIP1, SMYD3, KCNMA1, RHOBTB3, ATP13A3, TEAD1, RBMS3, CDH13, HERC4, PGK1, ANKIB1, WDFY1, TMEM41B, MAP3K2, TNIP1, HELZ, YWHAZ, GLS2, SLC39A11, PTPRK, KIF5B, USP47
